CPC019 PC3 6H-BRD-K91517665-10.0
Homo sapiens, Enrichr library LINCS L1000 Chem Pert

Set type: genes differentially expressed after treatment with a drug or compound
Resource: https://clue.io/

Up-regulated or higher (26):
APBA1, APOOL, ARIH1, B9D2, CDC14A, CTBP2, CYP51A1, DMWD, EIF5A, EPOR, GINS3, HTR5A, IDH3B, IL17RC, ITGB3, JMJD7, KLF3-AS1, KPNA6, LOX, PKLR, PPFIBP2, PPIA, PTPN21, TADA3, TRAM2,
ZNF93

Down-regulated or lower (18):
ABHD2, ACSBG1, AMDHD2, ANKRD12, B3GALT1, BABAM2, CCNC, CD81, CLN3, COPZ1, CPNE6, DAG1, DOCK6, EEF1D, EP300, FAM149B1, FOXG1, MVB12B
